AD-37-DF79_0.1uM
Homo sapiens, Harmonizome dataset NIBR DRUG-seq U2OS MoA Box Gene Expression Profiles

Dose=0.1uM, mGluR4-PAM-1, MGLUR4 positive allosteric modulator targeting GRM4 (Novartis, 46836562)

Link: https://pubchem.ncbi.nlm.nih.gov/compound/46836562
Set type: drug perturbation
Association: gene-drug perturbation associations by differential expression of gene following drug perturbation
Measurement: gene expression by RNA-seq

Increased expression (1):
MRPS21
